# SA-244237

Organism: Homo sapiens
Source: Enrichr library LINCS L1000 Chem Pert Consensus Sigs
Set type: genes differentially expressed after treatment with a drug or compound
Resource: https://maayanlab.cloud/sigcom-lincs/#/Download

Up-regulated or higher (243):
PLA2G4C KPNA2 POLG2 ZG16 HAVCR1 TLK2 CD79B SWAP70 AMD1 AVEN SST MTDH CLCA1 MS4A12 TUBA4A DCLK1 MARCKS GBA3 CNN1 CKS2 SEC62 MACF1 ATP1B3 GPRASP1 TOX3
BASP1 ESRP1 PRKACB CAPN3 PAX5 LAMP5 NDUFS3 CENPF PEG3 PLK2 GUCA2A CLCA4 DKK1 AOC1 KAT6B HMMR EIF5 CRABP1 SLC39A8 INAVA HGSNAT FNBP1 SLC17A6 ANK3 NEFM
EMX2 CA4 CDHR1 GNA14 SGK1 ARMCX2 C4BPA CYB5R2 BPTF CHFR MAP2K6 CTSZ PLP1 NDRG2 CCND3 LYN PCLAF CDK17 ENTPD3 TMEM176A GREB1 FABP1 EN1 CDK2AP1 NRGN
RRM1 WASL NTS RUFY3 SELENOW MS4A1 ARFGAP2 TOP2A CAP1 MBP DNTTIP2 ARMCX1 CETN3 ISG20 PCP4 MCM5 GAL RBP1 AKAP13 PADI2 CEACAM5 PBX2 TP53BP1 LIG1 LRRC19
GALNT12 ESR1 ASCL1 PRAME CD79A CDC25B SPIB MT1F SLC47A1 NCOR2 PCSK6 SRC BIRC5 GNG4 STMN4 TRIP6 SCGB2A2 KRT1 CEACAM1 AGTR1 APLP1 NPM3 DLK1 CA12 PARM1
CACNB2 SCN3B CHP2 HSPA2 FBXO11 FOLR1 PIGR HOXD1 NOP56 CSRP1 SPOCK1 ATP8A1 INSR HSPH1 HPGD ADAMDEC1 PRSS21 ITGAE MSX1 GGA2 TUBB4B TAGLN3 GALNT6 FZD10 IFIT1
PDLIM7 CASP3 PTBP2 KLHDC8A MINK1 RPIA CEACAM7 TCL1A PLIN2 PNISR POU2AF1 ISG15 ZWINT NCAN RPS4Y1 OXA1L UGT2B17 IDO1 TMEM158 CCNB2 ZBTB10 PRC1 KRT20 LPP PLAC8
STMN2 ACE2 APOBEC3B CORO1C TFF3 U2SURP MYH9 SPINK5 CACNA2D2 CHGB SLC2A10 BCL11A ANXA6 NETO2 NFASC AHNAK2 PLK1 HSD17B2 FOXL2 TAC1 AXL ACSM3 MAP7 YKT6 ADH1C
KLF4 SCGB1D2 ALCAM KIF11 LTF CDC20 MYBL1 TLE4 AQP8 LEFTY1 UGT2A3 TAF15 CLTB SCGB2A1 ELF5 PON3 MGLL INTS3 KCNJ2 HSD17B6 CXCL14 ASRGL1 MAPK6 PIM1 GRIA2
LRP2 KRT23 KCNMB1 CREB3L1 GNAO1 LRRC31 ILK ENPP2 CD27 SERPIND1 VAMP1 BAZ1A MAB21L2 ROPN1B IPCEF1 SLC26A3 IKZF1 TSPYL5

Down-regulated or lower (248):
F3 ARPC3 TMT1A AKR1C2 STT3A P4HTM RCBTB1 FBLN1 CLU IL7R SCNN1A BICC1 CASP1 ANOS1 NDRG1 CD99 HGF S100A2 FRY LTBP1 FAM117A TRIB2 MAGEA1 EPHA3 PRKAR2B
TUBB2B TLR4 IRS2 PLCB1 CAV2 PSMB3 EGFL6 ITGBL1 TM4SF4 IL2RG PDGFC PCGF2 CHST11 AKR1C3 NOTCH3 SC5D ADAMTS1 ZNF395 CSGALNACT1 CLEC3B LAMB3 CD320 EDNRA MPP1 DMTF1
DDIT3 TPSB2 LPL MOXD1 LMO4 TMEM164 GNMT RAB4A TIMP3 COMMD3 CD9 ECM2 DEPP1 F13A1 ROBO1 SYNPO COL15A1 TMEM123 S100P CFI LIMCH1 G6PD COL3A1 RIN2 SLC1A1
ABHD4 TGFBI NFKB2 AKR7A2 NOTCH1 TXNIP RAB20 GABARAPL1 ICAM1 MAL CHN1 SMAD6 PPL STXBP6 CYBB FCGR3B SEMA3A GSTM3 AHR SGPP1 TBC1D31 SELENOP ID4 MAFB LYPD1
ALOX5 SRPX PRDX2 PGD LGALS3 LHFPL6 TMEM230 NKX3-1 CCNG2 GLUL ASPN KCTD12 SLC48A1 NQO2 PSMB9 PDE4DIP ACVR1B KLF11 DCN SORD CHAC1 TSPAN7 MMP19 GZMA OSMR
CLDND1 THBS4 PPIC ID2 CST6 SMYD2 FZD6 NMU SDC4 CCN3 RAB11FIP1 NAT1 IL1R1 CHI3L1 CADM1 CD58 COL6A3 ZW10 HEBP2 SEMA3C VEGFA PERP TMPRSS3 GCA TNFSF10
TBL1XR1 SPRY1 AKR1C1 ADIRF TPST2 SDHD SULF1 ACSL1 CPE HSD11B1 TENM3 CPA3 GJA1 TACSTD2 COL6A1 ID1 ITGAM CSF3R CSRP2 ZMAT3 COLEC12 CFD VPS72 KRT5 CTSK
UCHL1 CD46 CPD SCPEP1 CASP8 CHIC2 SLIT2 POPDC3 TWIST1 SVIL MFAP4 CYB5A GIMAP4 SNX10 COL14A1 LPIN2 LYZ PPP1R3C LUM ELN SERINC5 GSTT2 IL32 ERAP1 WLS
PGM1 SOX9 ALOX5AP FLRT2 ASNS SLPI PTN NXN PJA1 MXRA5 BHLHE41 DOCK9 PLBD1 PIK3CA ALDOA DSP CRISPLD2 TGIF1 CFH BGN MECOM CFB DHRS2 ITM2B THBS2
COL11A1 BACE2 RARRES2 ARHGEF3 TSC22D1 C1R KIAA0040 CSTA SYBU CPVL EFEMP1 ASAH1 SPINK1 PCOLCE ASAP1 ABLIM3 CYP1B1 AKR7A3 MXI1 TPSAB1 IDH1 PDLIM1 KRT18
